BRD-K40117723
Homo sapiens, Harmonizome dataset LINCS L1000 CMAP Chemical Perturbation Consensus Signatures

Set type: small molecule perturbation
Association: gene-small molecule associations by differential expression of gene following small molecule perturbation
Measurement: gene expression by L1000 assay

Increased expression (235):
RPL23A RPS23 RPS18 RPL21 CDK13 RAB22A ABCC10 KLHL20 RPL41 HGFAC RNF111 RPL7A ELK4 ZNF200 VPS54 JAK2 AGO4 ZC3H14 IFT74 PHKB NAA60 FASTK CCT6B MTNAP1 MTMR1
CLPX SNAPC5 TAF4 R3HDM2 IQCB1 YIF1B NOTCH2 SRPK1 CEP63 PRDM4 ULK2 RNF8 RPLP1 FSCN1 FOXJ2 USP6NL ZCCHC24 DDX42 FNBP4 E2F3 MSL3 EIF4ENIF1 LPIN2 NUP107 MON2
RTF1 AKAP10 AUTS2 GCC2 MAN2A2 SNTB2 MORC2 MIOS FBLN1 THUMPD1 WDR59 UTP14A COL5A2 UPK1A NOTCH2NLA MRTFB TTC17 MTMR3 AREG SYNRG IRF2 KIF15 RPL37A SEMA4C CREBBP
SMARCC2 LPGAT1 OLFM4 ISLR MTM1 CEP55 HIC2 PIP4K2C LBR PDX1 SKI GYG2 FAM111A C6orf47 ACTR8 CLCC1 LRP8 WDR44 LGSN GOLGA8A MAP2K1 QTRT2 NEMF ADCK2 CPA1
FAM193A GALNT11 LPA THOC5 DGKB KMT5B BTN2A1 ZSCAN32 RTCB MICAL2 FANCI CEP76 TRIM27 SIDT2 NCOA6 BTN3A3 GSPT2 VPS33B NLRP1 ICMT ERCC3 FOLH1B PDXDC1 TUG1 ZCCHC14
HGSNAT GREB1 KDM7A CSTF1 ZMYM2 TBL1X UPF3B RHBDF1 NEO1 CTDSP2 ZBTB3 PER2 PAIP2B MMP2 GOSR1 ATF5 ZNF236 SLC9A5 DUSP7 CENPI MAP9 MAP6D1 COA1 LMO7 PCCA
FERRY3 VPS50 GLYR1 DHX16 MARF1 STX16 CTRL CACNA1H ALMS1 GPSM2 ZFC3H1 PRSS16 AOAH RPS15A TRAIP PSMD7 RLN2 USP25 STK38L STK38 GALNT1 PHF20 LANCL2 POLQ ACAD8
ZNF84 ATMIN RDH5 RPL37 CROCCP2 MYO7B EXOSC10 TFF3 LONP2 ATAD2B MAP2K4 SPAG16 KAT6B BLVRA SECISBP2L NR0B1 RFPL3 SECISBP2 ACTL8 PALB2 RASAL2 NEMP1 RBMX2 HOXD13 H2BC13
GCNT1 KCNB1 EGLN1 PHF8 PDE10A PPP1R1A HAUS6 MYO19 XPA RESF1 MRFAP1L1 IREB2 ZNF8 NFS1 CFAP43 RPL31 CENPC BRS3 TRIM44 DBT IDS AGO1 BANP SRF LSM8
SMCHD1 RIPK1 PLAGL2 PBX1 CLDN1 SP2 DLGAP1 PDIA2 TUT7 SETD2

Decreased expression (254):
MRPL12, PLA2G4C, ATF6B, NME1, IFITM3, SNRPF, HNRNPL, DNAJB2, PRMT1, SERPINA3, PLOD3, RAC3, ARHGDIA, CDK6, FAR2, THRAP3, LGALS1, CNGB3, CNTFR, ULBP1, ASPSCR1, LILRA4, ADRA2B, UBE2NL, TBX10,
MAGED2, ANXA2, ITPR2, FAM76A, GLB1L, FABP5, TBC1D29P, NUTF2, S100A14, HES2, PLAAT2, GPS1, FMO2, P4HB, WNT16, KRT75, ZFPL1, NEBL, NPY6RP, FHL1, AKT2, SLC17A4, GADD45GIP1, ARHGEF28, CDKN1A,
IFITM2, PCYT2, FRMD4A, FBXW10B, AMELY, GH1, CCDC68, ANXA6, PREX2, PSMD8, RBMS3, DDX39A, TRMT112, HTR5A, POM121L2, APAF1, ACVRL1, EFNA2, MRPS12, KLK15, HSD17B3, EXOSC5, MYOC, ARMC9, HSPB1,
HS1BP3, HIVEP3, AAMP, KLHL1, CST6, FGF22, TMED9, ARMC7, PLA2G3, ANXA2P2, NOL12, ILK, DBP, UBE2M, CYSLTR2, PCBD1, GH2, UBE2S, PPP3R1, UQCRC1, LOC100130331, GATB, SNRPN, GATM, MRPL23,
MRPS16, RGS5, PPM1G, GRPR, RGR, ZNF385D, LOC202181, NFE2L1, RUVBL2, PXMP2, RHOH, SIRT7, ISOC2, B4GALT7, CCL27, DNAJC1, UGT2B28, NDUFC1, CXCR4, RAB3B, RAB5C, TUBA4A, GNB2, FSHB, NFKB1,
NOCT, FTL, SERPINB9, S100A7, L1CAM, BICDL1, ERN1, ACOT8, EIF5A, CCNK, CD5L, ST3GAL4, NHP2, SNX17, MMP27, ABLIM3, SSR3, PCDH12, NFKB2, ARMCX1, CSH1, EDN2, GPX1, VASP, CTNNA3,
LINC00652, ENG, LLGL1, KDELR1, SPTBN1, DNM2, RRAGB, VIM, PPP2R1A, HSPA9, DAD1, MPV17, NEFM, HNRNPC, ARPC1A, TRIM31, PPFIBP1, HSPE1, GSN, ID3, OXA1L, GADD45A, CYP11B1, SERPINB8, SAE1,
DNAH2, BMPR1B, SNRNP40, CA2, YJU2, B2M, HADHB, COX6A2, DMAC2, DHRS3, PPP1CA, ARFIP2, EYA4, TRPC2, TAF10, CUBN, CD207, HAND1, SCNN1G, RAP1GDS1, EPB41L4A, MCOLN3, ZDHHC24, CEPT1, ACADL,
BCKDHA, ABCB4, ARPC4, CTDSPL, DCXR, NUDT3, VDAC2, CLEC1A, PRSS12, SCN10A, ARF1, MGAT4B, CYP11A1, TOMM20, LAMC3, CDK9, MAP4K2, TRH, MYO1C, SLC35F6, MAPT, LSM12, DDX60, RGS1, TEX13B,
IFIT1, PIEZO2, ABCB11, ARHGEF1, CHMP2A, SLC29A3, BSG, ARPC1B, C1orf105, OSBPL1A, NRBP1, POLR2I, HPSE2, DBH, CAPNS1, CD164, GJD2, RBMXL2, OGFOD3, LMAN2, FGF21, C1QBP, TSPY1, FAM110B, CNBP,
CHRNG, RAP1GAP2, OLFML2A, PPP1R14B
